# BRD-K88573743_A443654_HT29_24_h_1.11_um

Organism: Homo sapiens
Source: Harmonizome dataset LINCS L1000 CMAP Signatures of Differentially Expressed Genes for Small Molecules
Set type: small molecule perturbation
Association: gene-small molecule associations by differential expression of gene following small molecule perturbation
Measurement: gene expression by L1000 assay

Increased expression (127):
- CELSR2 (cadherin EGF LAG seven-pass G-type receptor 2)
- TUBB2A (tubulin beta 2A class IIa)
- ASPN (asporin)
- PELI2 (pellino E3 ubiquitin protein ligase family member 2)
- TCF4 (transcription factor 4)
- SERPINB2 (serpin family B member 2)
- IRS2 (insulin receptor substrate 2)
- ATP6V0D1 (ATPase H+ transporting V0 subunit d1)
- WIPF2 (WAS/WASL interacting protein family member 2)
- PAK6 (p21 (RAC1) activated kinase 6)
- LOC283683 (uncharacterized LOC283683)
- H1-2 (H1.2 linker histone, cluster member)
- CSNK2A2 (casein kinase 2 alpha 2)
- SNX10 (sorting nexin 10)
- SLC22A5 (solute carrier family 22 member 5)
- HECA (HECA ribonucleoprotein granule regulator)
- ACTN1 (actinin alpha 1)
- SLC39A6 (solute carrier family 39 member 6)
- XYLT1 (xylosyltransferase 1)
- GOLGA8H (golgin A8 family member H)
- ARID1A (AT-rich interaction domain 1A)
- STC2 (stanniocalcin 2)
- SNN (stannin)
- MUC16 (mucin 16, cell surface associated)
- RUNX3 (RUNX family transcription factor 3)
- ADCY1 (adenylate cyclase 1)
- KDM4B (lysine demethylase 4B)
- SOD2 (superoxide dismutase 2)
- RNMT (RNA guanine-7 methyltransferase)
- KRT23 (keratin 23)
- ALB (albumin)
- ARHGEF7 (Rho guanine nucleotide exchange factor 7)
- APPBP2 (amyloid beta precursor protein binding protein 2)
- SERPINI1 (serpin family I member 1)
- BIRC2 (baculoviral IAP repeat containing 2)
- ZBTB18 (zinc finger and BTB domain containing 18)
- GAS1 (growth arrest specific 1)
- NONO (non-POU domain containing octamer binding)
- PARP2 (poly(ADP-ribose) polymerase 2)
- ADAMTS5 (ADAM metallopeptidase with thrombospondin type 1 motif 5)
- RNF144A (ring finger protein 144A)
- MALT1 (MALT1 paracaspase)
- PER2 (period circadian regulator 2)
- FLT3 (fms related receptor tyrosine kinase 3)
- BAG3 (BAG cochaperone 3)
- PLA2G15 (phospholipase A2 group XV)
- SAMD4A (sterile alpha motif domain containing 4A)
- LONP2 (lon peptidase 2, peroxisomal)
- MICB (MHC class I polypeptide-related sequence B)
- IL17RB (interleukin 17 receptor B)
- LMO2 (LIM domain only 2)
- ESR1 (estrogen receptor 1)
- SMAD3 (SMAD family member 3)
- LIN37 (lin-37 DREAM MuvB core complex component)
- GAB2 (GRB2 associated binding protein 2)
- MTSS1 (MTSS I-BAR domain containing 1)
- SUSD6 (sushi domain containing 6)
- SPP1 (secreted phosphoprotein 1)
- SLC1A3 (solute carrier family 1 member 3)
- WT1 (WT1 transcription factor)
- MAPT (microtubule associated protein tau)
- NPC2 (NPC intracellular cholesterol transporter 2)
- PCGF2 (polycomb group ring finger 2)
- TNFRSF11B (TNF receptor superfamily member 11b)
- RRAGD (Ras related GTP binding D)
- MPPED2 (metallophosphoesterase domain containing 2)
- COL15A1 (collagen type XV alpha 1 chain)
- SELENOP (selenoprotein P)
- RBP1 (retinol binding protein 1)
- MTDH (metadherin)
- CHERP (calcium homeostasis endoplasmic reticulum protein)
- TMOD1 (tropomodulin 1)
- SPEN (spen family transcriptional repressor)
- PRKCB (protein kinase C beta)
- FOXJ3 (forkhead box J3)
- FKBP14 (FKBP prolyl isomerase 14)
- SNX6 (sorting nexin 6)
- NFKBIA (NFKB inhibitor alpha)
- OPN3 (opsin 3)
- CDK5R1 (cyclin dependent kinase 5 regulatory subunit 1)
- SOX11 (SRY-box transcription factor 11)
- PDE2A (phosphodiesterase 2A)
- TRAM1 (translocation associated membrane protein 1)
- SCGB2A2 (secretoglobin family 2A member 2)
- BCL6 (BCL6 transcription repressor)
- CRY1 (cryptochrome circadian regulator 1)
- FAM53C (family with sequence similarity 53 member C)
- TPP1 (tripeptidyl peptidase 1)
- HEXIM1 (HEXIM P-TEFb complex subunit 1)
- PRAME (PRAME nuclear receptor transcriptional regulator)
- HERPUD1 (homocysteine inducible ER protein with ubiquitin like domain 1)
- NBPF10 (NBPF member 10)
- STK17A (serine/threonine kinase 17a)
- CHMP1B (charged multivesicular body protein 1B)
- AGT (angiotensinogen)
- SCAND1 (SCAN domain containing 1)
- SLC38A2 (solute carrier family 38 member 2)
- MAFB (MAF bZIP transcription factor B)
- FLRT2 (fibronectin leucine rich transmembrane protein 2)
- ANKRD10 (ankyrin repeat domain 10)
- HHEX (hematopoietically expressed homeobox)
- SAT1 (spermidine/spermine N1-acetyltransferase 1)
- TSPAN7 (tetraspanin 7)
- CCN3 (cellular communication network factor 3)
- CAMLG (calcium modulating ligand)
- ITGA7 (integrin subunit alpha 7)
- NFKBIB (NFKB inhibitor beta)
- 1060P11.3
- GAD1 (glutamate decarboxylase 1)
- CXCL8 (C-X-C motif chemokine ligand 8)
- PIP4K2B (phosphatidylinositol-5-phosphate 4-kinase type 2 beta)
- TRIB2 (tribbles pseudokinase 2)
- ADCY9 (adenylate cyclase 9)
- RSL1D1 (ribosomal L1 domain containing 1)
- PDGFRL (platelet derived growth factor receptor like)
- FNBP4 (formin binding protein 4)
- MAP1LC3B (microtubule associated protein 1 light chain 3 beta)
- TOR1AIP1 (torsin 1A interacting protein 1)
- LZTS3 (leucine zipper tumor suppressor family member 3)
- TMT1A (thiol methyltransferase 1A)
- DYNLT3 (dynein light chain Tctex-type 3)
- NISCH (nischarin)
- PHF20 (PHD finger protein 20)
- MSX1 (msh homeobox 1)
- JMJD1C (jumonji domain containing 1C)
- RPL31 (ribosomal protein L31)
- MEX3C (mex-3 RNA binding family member C)

Decreased expression (133):
- CPA3 (carboxypeptidase A3)
- ERBB2 (erb-b2 receptor tyrosine kinase 2)
- HSPD1 (heat shock protein family D (Hsp60) member 1)
- NEFH (neurofilament heavy chain)
- CDH1 (cadherin 1)
- NFATC3 (nuclear factor of activated T cells 3)
- NUP37 (nucleoporin 37)
- ACTR2 (actin related protein 2)
- GALE (UDP-galactose-4-epimerase)
- FGFR2 (fibroblast growth factor receptor 2)
- NRP1 (neuropilin 1)
- HAS2 (hyaluronan synthase 2)
- PPIE (peptidylprolyl isomerase E)
- CADM1 (cell adhesion molecule 1)
- MYCBP (MYC binding protein)
- DCTD (dCMP deaminase)
- EIF5A (eukaryotic translation initiation factor 5A)
- DCN (decorin)
- MSMB (microseminoprotein beta)
- PDXK (pyridoxal kinase)
- SEMA3C (semaphorin 3C)
- SH3TC1 (SH3 domain and tetratricopeptide repeats 1)
- CCL5 (C-C motif chemokine ligand 5)
- LGALS3BP (galectin 3 binding protein)
- CSRP1 (cysteine and glycine rich protein 1)
- WWC2 (WW and C2 domain containing 2)
- CKB (creatine kinase B)
- C7 (complement C7)
- TACSTD2 (tumor associated calcium signal transducer 2)
- GSE1 (Gse1 coiled-coil protein)
- LYPLA1 (lysophospholipase 1)
- QSOX1 (quiescin sulfhydryl oxidase 1)
- NEBL (nebulette)
- ALOX15B (arachidonate 15-lipoxygenase type B)
- RASL12 (RAS like family 12)
- CCN2 (cellular communication network factor 2)
- SOSTDC1 (sclerostin domain containing 1)
- ODC1 (ornithine decarboxylase 1)
- ID1 (inhibitor of DNA binding 1)
- PLBD1 (phospholipase B domain containing 1)
- BTG2 (BTG anti-proliferation factor 2)
- SORD (sorbitol dehydrogenase)
- MALL (mal, T cell differentiation protein like)
- FERMT1 (FERM domain containing kindlin 1)
- LIG1 (DNA ligase 1)
- ANXA7 (annexin A7)
- COL6A3 (collagen type VI alpha 3 chain)
- SPINT2 (serine peptidase inhibitor, Kunitz type 2)
- GJA1 (gap junction protein alpha 1)
- FOXF1 (forkhead box F1)
- CD24 (CD24 molecule)
- SDHC (succinate dehydrogenase complex subunit C)
- IER3 (immediate early response 3)
- ABCC4 (ATP binding cassette subfamily C member 4 (PEL blood group))
- S100P (S100 calcium binding protein P)
- HMBS (hydroxymethylbilane synthase)
- BCAT2 (branched chain amino acid transaminase 2)
- ANXA4 (annexin A4)
- MATN2 (matrilin 2)
- IL1R2 (interleukin 1 receptor type 2)
- TCF21 (transcription factor 21)
- LTBP1 (latent transforming growth factor beta binding protein 1)
- GRWD1 (glutamate rich WD repeat containing 1)
- ADGRL2 (adhesion G protein-coupled receptor L2)
- TARP (TCR gamma alternate reading frame protein)
- CD52 (CD52 molecule)
- COL6A2 (collagen type VI alpha 2 chain)
- FABP5 (fatty acid binding protein 5)
- SFTPC (surfactant protein C)
- EFNB2 (ephrin B2)
- HAPLN1 (hyaluronan and proteoglycan link protein 1)
- STUB1 (STIP1 homology and U-box containing protein 1)
- B3GNT1
- ATP1B1 (ATPase Na+/K+ transporting subunit beta 1)
- ATP8A1 (ATPase phospholipid transporting 8A1)
- PFDN4 (prefoldin subunit 4)
- TPMT (thiopurine S-methyltransferase)
- IGHM (immunoglobulin heavy constant mu)
- DKK3 (dickkopf Wnt signaling pathway inhibitor 3)
- STAMBP (STAM binding protein)
- PSMA7 (proteasome 20S subunit alpha 7)
- COL3A1 (collagen type III alpha 1 chain)
- PPA2 (inorganic pyrophosphatase 2)
- RASA1 (RAS p21 protein activator 1)
- SRGN (serglycin)
- LXN (latexin)
- LUM (lumican)
- MCFD2 (multiple coagulation factor deficiency 2, ER cargo receptor complex subunit)
- CAST (calpastatin)
- RAP1GAP (RAP1 GTPase activating protein)
- ATF5 (activating transcription factor 5)
- RALB (RAS like proto-oncogene B)
- GTF2A2 (general transcription factor IIA subunit 2)
- NIT2 (nitrilase family member 2)
- PTGDS (prostaglandin D2 synthase)
- PPFIBP1 (PPFIB scaffold protein 1)
- CMAHP (cytidine monophospho-N-acetylneuraminic acid hydroxylase, pseudogene)
- NECTIN3 (nectin cell adhesion molecule 3)
- LOXL1 (lysyl oxidase like 1)
- C1QA (complement C1q A chain)
- ETS2 (ETS proto-oncogene 2, transcription factor)
- AEBP1 (AE binding protein 1)
- DLD (dihydrolipoamide dehydrogenase)
- MYLK (myosin light chain kinase)
- AQP3 (aquaporin 3 (Gill blood group))
- DBI (diazepam binding inhibitor, acyl-CoA binding protein)
- FLRT3 (fibronectin leucine rich transmembrane protein 3)
- NDUFS4 (NADH:ubiquinone oxidoreductase subunit S4)
- PRMT1 (protein arginine methyltransferase 1)
- MAPK13 (mitogen-activated protein kinase 13)
- PAICS (phosphoribosylaminoimidazole carboxylase and phosphoribosylaminoimidazolesuccinocarboxamide synthase)
- SKIC8 (SKI8 subunit of superkiller complex)
- ABCD3 (ATP binding cassette subfamily D member 3)
- CYB5A (cytochrome b5 type A)
- ANXA3 (annexin A3)
- ITGA6 (integrin subunit alpha 6)
- CCN1 (cellular communication network factor 1)
- LTF (lactotransferrin)
- TAGLN2 (transgelin 2)
- SNX7 (sorting nexin 7)
- NMI (N-myc and STAT interactor)
- BAG2 (BAG cochaperone 2)
- CFD (complement factor D)
- AMIGO2 (adhesion molecule with Ig like domain 2)
- LMO3 (LIM domain only 3)
- EEF1E1 (eukaryotic translation elongation factor 1 epsilon 1)
- CSE1L (chromosome segregation 1 like)
- KRT20 (keratin 20)
- JCHAIN (joining chain of multimeric IgA and IgM)
- PSMG1 (proteasome assembly chaperone 1)
- PSIP1 (PC4 and SRSF1 interacting protein 1)
- DKK1 (dickkopf Wnt signaling pathway inhibitor 1)
- SDC4 (syndecan 4)
